# MYB OE HUMAN GSE2816 CREEDSID GENE 2154 DOWN

Organism: Homo sapiens
Source: ChEA3 benchmark signatures
Content: genes that go down after a single transcription factor is knocked out, knocked down or overexpressed (GEO study)

Genes (469):
CYP1B1 GNG5 RPS24 TMEM50A MARCKS HLA-C SP110 CD74 SMCO4 APOBEC3A SPPL2A PPP1R12A ENPP2 ZNF706 PIK3AP1 LYZ CNBP RPS2 GPX4 TMEM138 NCOA4 CLEC4E PSMA4 CD38 RPL4
IDO1 ACTR3 HS3ST3B1 COX7A2 IFI30 OASL LYSMD2 ANXA1 MIR155HG SAMSN1 ATOX1 CASP1 MRPS24 COX7C CSF2RB RPL32 IL2RA MX1 GSDME ZNFX1 CD48 TUBA1A RDX RPS6 GJB2
RPS14 RNASEK SLC5A3 TNFAIP6 SERINC1 IFI35 FTH1P5 TMA7 MT1HL1 IFITM2 RPS11 MTCH1 CCRL2 RPL28 GBP3 ITGAV CD63 ATP6V0E1 FTH1 CCL3 PPP1R15A IFI16 OAS3 ZFP36 TRIM25
COX4I1 ATP6V1B2 GBP1 ANXA2P2 RNF13 PGAM1 DEK NFKB1 SSR4 ADM HLA-DRB5 BLVRA ADAR MGAT1 MGST1 CEBPB TXNRD1 GPR137B PPP1CB PABPC1 RFTN1 GNS HERC5 NINJ1 TYROBP
SMS CUL1 RPLP1 RPS27A NAMPT CREG1 IFIT3 MYL12B IRF7 DDX5 FAU CD40 CFB CYBA ACOD1 RPL24 BRI3 G0S2 GLRX VOPP1 HIF1A SERPINA1 ATP6AP1 MAFB NBPF15
RAB1A CCR5 P2RX4 HSD11B1 RAB13 FCER1G ATP5F1E CSTA DSE DNAJA1 RSAD2 GABARAP ATF4 EIF1 GBP2 RPL34 CCR1 NACA ADGRE1 RPL13A EBI3 LITAF H2BC12 ALDH2 LY6E
NR4A3 ARL6IP5 RPL12 HLA-A OAS2 HLA-G TPT1 EMP3 MT1M SLC15A3 BST2 SSB GRN KYNU PPIA USP18 ATF3 IFI6 CHCHD2 DDX60 RGL1 RPS3A LAP3 CSRNP1 NPC2
ZNG1A GPNMB MIR22HG WARS1 HLA-DRB1 PNPT1 ADAMDEC1 CD164 CCL5 RPS20 LGALS3 SNX3 JTB BTG1 HLA-F KLF6 LPXN EIF4A1 RPL37A DYNLT1 BIRC3 SAT1 GLIPR2 UBA52 TIMP1
EPSTI1 IDO2 CCR7 LILRB1 SLC7A7 RPS7 FCN1 CXCL16 CLIC4 CD86 SLC39A8 SERPINB2 IL1R1 SOD2 NCF1C WTAP CCL18 TNFAIP3 TRIM22 GPX1 TNFSF13B SNX10 CHST7 MT1E RHOA
H3-3B RPS18 MRPS6 SPECC1L STK26 CXCL10 GABARAPL3 PPP1R15B KLF4 IFITM3 MYD88 MAFF SLAMF7 SQOR PSTPIP2 TMBIM6 CCL4 RAB9A SAMD9 IER3 GTF2B MYCBP2 IFI44 CCL8 FTL
PPIF IL10RA TUBA1C BASP1 UBE2D3 AKR1B1 PSME2 ATP1B3 HLA-B BCL2A1 PELI1 CRIM1 RPL38 ACOT9 PTGER2 HCAR3 RPL9 CYB561A3 TAP1 RPL27 TNIP1 RAB8A TNFSF10 RTN4 B4GALT5
FNIP2 YBX1 OGFRL1 PKM DTX3L RPS16 HSPA8 PARK7 SUSD6 HLA-E MMP7 HUWE1 LYN EOGT S100A4 RPLP0 IFIH1 IL1RN NCF1 NT5C3A LHFPL2 PLA2G7 HCK STAG2 RNF114
KARS1 RPL18 RPS5 IQGAP1 RPL11 THBS1 ATP6V1A RPS4X SLC2A6 CD80 RPLP2 PLEKHF2 CD83 PSME1 CTSS IFIT1 FDX1 SLC25A5 MT1F PTP4A2 RPL41 ATP6V1F EEF2 NDUFB3 LAMP3
SEC11A PFKFB3 WASHC2C NEURL3 RPL36A OTUD1 NBPF11 CD14 TLR2 ATP6V0C PFN1 CFLAR RPL19 TFEC TMEM176B RPL8 TANK COX6C RPS17 RIN2 YWHAG RPL18AP3 DAPK1 MALAT1 CCL19
TNFAIP2 RSRP1 IFITM1 HLA-J ZFAS1 SRP14 LILRB2 C3AR1 LACTB LAPTM4A NPTN PNRC1 ISG20 PABPC3 SLC31A2 IFI44L MPP1 RPL35 GM2A UBE2L6 ASAH1 ISG15 SLC38A2 RPS27L CMTM6
CYTIP RPS23 RPS25 SEC61B RPS29 RPS19 LIMS1 RPL23 C3 XAF1 TMEM123 RPL22 MMADHC TXNIP EIF3D TXN TMSB10 RPL6 ITGB8 DPYSL2 MX2 PILRA SELENOF TFRC ACSL1
IL7R IER5 RLIM TUBA1B LGMN RPS27 ACTB ATP6V0B HEXB LAMP1 SGK1 PIM3 PPA1 CD274 RPL30 LY96 CFL1 CMPK2 LINC00847 GADD45B SDCBP CD99 LDHA CTSB RPL5
CCL2 SLC7A11 IFIT2 RPS13 CYBB STAT1 RPL37 CARD16 GTF3C6 RPL36AL ISCU HLA-DRA RPL39 PLSCR1 RPS3 ADA2 MYL12A HLA-DQA1 SRP9 NR3C1 RALA PSMA6 FPR3 ITM2B EEF1A1
PSAP TBC1D9 OAS1 PFDN5 RPS15 TNFAIP8 LINC00158 SIGLEC1 RPSA SAMHD1 DYNLL1 NFKBIA MT1X TBK1 ANXA5 HLA-DPA1 KMO WASHC4 H3P6
